Organism: Rattus norvegicus
Source: Enrichr library TG GATES 2020
Set type: genes differentially expressed in rat or human cells and tissues after a compound
Resource: https://toxico.nibiohn.go.jp/english/

Genes (301):
Ncapd2, Mcm8, Popdc2, Gclc, S100a6, Por, Zdhhc2, Rcan1, Nbn, Mid1ip1, Cacybp, Akr7a3, Cdk2, Aco1, Chchd6, Paip1, Pla2g4a, Plin5, Cpt2, Cyp4a1, Mgme1, Msmo1, Mlycd, Slc25a23, Cdca5l1,
Rbl1, Anxa1, Mecr, Fmo1, Slc22a23, Gins4, Slc46a3, Hsdl2, Cyp2j4, Eci1, C1S1, Mcm5, Rt1-ec2, Hat1, Lrp3, Prodh1, Cyp4a3, Fbxo21, Slc2a5, Nceh1, Adh7, Tagln, Oaf, Slbp, Cdh17,
Nim1k, Gadd45a, Zfp697, Cxcl13, Sqle, Fgr, Hacl1, Crot, LOC102546432, Htatip2, Decr1, Lrrfip1, Aldh1b1, Lig1, Myo5b, Rab30, Tor3a, Rfc3, Acot3, Cimap1b, Acat1, Nr1i3, Slc44a4, Gna14, Pold1,
Pclaf, Acaa2, Tubb5, Efna1, Mia3, Ethe1, Acot2, LOC102550824, Tnfrsf9, Plek2, Vegfb, Mtmr7, Gpm6a, Aig1, Tmem86a, Acbd6, Spon2, Vwa8, Miox, Tmem176a, Slc37a4, Gtf2h1, Bbs2, Ahctf1, Crem,
Pira2, Slc22a5, Slc2a2, Psmd1, Me1, Ca5a, Ehhadh, Atp2b2, Gins1, Lpxn, LOC102550246, Gstm3, LOC100912602, Psip1, Scrn1, Gas6, Slc25a42, Fen1, Ppp2r2b, Pygl, GM14744, Tmem14c, Nox4, Prkab1, Nectin2,
Rdh5, Ldhd, Rnf152, Fabp5, Ecpas, Bdh2, Spag5, Idnk, Dscc1, Sorl1, Sult1e1, Mcm6, Kcnj15, Ccne2, Mcpt1, MCHM2, Vnn1, Fnip1, Pola1, Ccne1, Gpam, Gmnn, Chek1, Stk24, Wipi1,
Cenpq, Stra6l, Ca3, Cited2, Gale, Ptgr1, Pak1ip1, Hspb8, Mgat4b, Map2k6, Cacna2d3, Prkcb, Crat, Spsb4, Ddias, Txnrd1, Rarres1, Dck, Hsp90ab1, Mms22l, Sez6, Wee1, Aldh1a1, Ndc1, Slc25a20,
Hmgcr, Acot4, Fn3k, Zfp266, Dtl, Fancb, Cstf2, Timeless, Acot1, E2f1, Abcc9, Mcrip2, Mcm3, Bub1, Mcm4, Mybl1, Cyp2t1, Angptl4, Ppm1k, Acot7, Gstt3, Mest, Slc26a1, Caprin1, Zfp367,
Tsx, Rnd3, Upb1, Pcna, Cpa3, Pole, Chordc1, Arrdc3, Trim45, Cenpk, Adam22, Dut, Rfc5, Idi1, Adh1c, Zwilch, Bcl6b, Pbk, Bmf, Colq, Stac3, Nap1l1, Tmem120a, Chaf1a, Zfp958l1,
Cdt1, Clec4f, Pex11a, Smc2, Acmsd, Hykk, Hdc, Lactb2, Melk, Thrsp, Esco2, Emc9, Ptgfrn, Ccng1, Anxa3, Cotl1, Apoa5, Hadhb, Rapgef4, Pklr, Coq10a, Rfc4, Cyfip2, Impa2, Timm10b,
Vrk1, Sik3, Trim37, Apoa4, LOC102546992, Pmm1, Asf1b, Cldn10, Rbbp8, Nt5e, Gnat3, Tpm2, Uhrf1, Tmem33, Rpa2, Tcf19, C2h4orf46, Ppcs, Ncald, Mcm7, Chrna2, Rrm1, Ech1, Lgsn, Stip1,
Gsr, Lgals2, Pgrmc2, Enc1, Mgll, Ncapg2, Myl9, Hsph1, Prim1, Hadha, Map7d1, Atad2, Acad11, Id3, Spmip11, Tyms, Ezh2, Tsc22d1, Decr2, Spc25, Abhd1, Mdc1, Pank1, Gde1, Ier5,
Kntc1

Gene set: 24hr rosiglitazone maleate
